# Ppargc1a NULL MUTATION mouse GSE5041 sample 748

Organism: Mus musculus
Source: Enrichr library Gene Perturbations from GEO
Set type: genes differentially expressed after knockdown, knockout, mutation or overexpression of the named gene
Resource: http://www.ncbi.nlm.nih.gov/geo/

Up-regulated or higher (280):
3000002C10Rik 4921539H07Rik 9630013D21Rik Acaca Acly Acp5 Acsl1 Acss2 Acta2 Actg1 Actn4 Adig Adipor2 Adm Agpat2 Agt Aldh1a7 Aldoa Amotl2 Ang4 Angptl8 Anxa1 Aoc3 Apoc1 Apod
Apoe Arxes2 Aspn Atf5 Atp5mc3 Atp6v0c B230217O12Rik B2m Basp1 BB144871 Bgn Bkgd Blvrb Bscl2 Bst2 C4b Ca3 Calm1 Calr Capns1 Cav1 Cavin3 Ccn1 Ccn2 Ccnd2
Ccng1 Cd151 Cd164 Cd1d1 Cd81 Cdc34 Cdh11 Cdo1 Cfd Chp1 Chpt1 Clstn3 Cnih1 Cnn2 Col15a1 Col1a1 Col1a2 Col3a1 Col4a1 Col4a2 Col5a1 Col5a2 Col5a3 Col6a1 Col6a2
Coxfa4l2 Ctsb Ctsd Ctsl Cxcl12 Dgat2 Dolk Dpep1 Dpt Dram1 Echdc1 Eci1 Eif4a1 Eif5a Eno1b Errfi1 Etfb F2r F3 Fabp5 Fah Fasn Fbln2 Fhl1 Fitm1
Fkbp9 Flna Fn1 Fstl1 Ftl1 Fus Fxyd1 G6pdx Gas6 Gbp3 Ghr Gm2606 GM3601 Gm5526 Gm6788 Gm9706 Gpam Gpd1 Gpr15lg Gpx4 Grn Gsn Gstm2 Gstz1 Gyg1
H1f2 H2-D1 H2-K1 H2-Q6 H2-Q7 H2-T11-ps H2-T22 H2bc13 H2bc22 H2bc4 H6pd Hadha Hk2 Hmgcs1 Hmox1 Hp Hsd11b1 Hsd17b12 Htra1 Idh1 Ifi205 Ifi211 Ifi27 Ifi27l2a Ifi27l2b
Ifi35 Ifit1 Ifit3 Ifitm2 Ifitm3 Igf1 Igfbp7 Iigp1 Irf7 Irs1 Isg15 Itih5 Itm2b Lamp1 Laptm4a Lgals3 Lgals3bp Lgals9 Lipa Lipe Lmntd1 Lox Loxl1 Lrg1 Lrrc59
Ltc4s Ly6e Man2a1 MARC2 Marcks Mgll Mmd2 Mndal Mpc1 Mpc2 Mrap Ms4a4d Msrb1 Mxra8 Myadm Myl6 Myl9 Npc2 Nrn1 Ogn Orm1 Pank3 Pcx Pdha1 Pdhb
Pex14 Pfkl Pfn1 Pgd Phf11d Phlda3 Picalm Pik3r1 Plbd1 Plin2 Plin4 Plod2 Plod3 Pnpla2 Polr2l Postn Cap1 Psma2 Psma5 Psmb5 Psmb7 Psmb8 Psmb9 Psme1 Psme2
Pygl Retn Rps23 Rras Rtn4 Rtp4 S100a11 S100a6 Sc5d Cd36 Sdsl Serpine1 Serpinf1 Serpinh1 Spp1 Shisa5 Sik2 Slc25a1 Slirp Sorbs1 Xdh Sparc Srp54a Steap4 Tagln
Taldo1 Tapbp Me1 Tgfb1i1 Tgm2 Thbs1 Thbs2 Thrsp Timp1 Tkt Tlcd2 Tmem14c Tmem182 Tmem205 Tmem45a Tmem45b Tmem86a Tnfrsf12a Trf Tuba1a Txndc5 Uqcrb Uqcrfs1 Usp18 Vcl
Vim Xbp1 Ywhag Zfand6 Zfp503

Down-regulated or lower (320):
4833427F10Rik, 4921519G19Rik, 9130401M01Rik, 9330179C17Rik, Acadm, Acadvl, Acat1, Aco2, Ahcy, Aifm1, Aldh9a1, Anapc13, Anapc5, Angptl4, Ano1, Anp32a, Ap2m1, Apoo, Aprt, Arl3, Arl6, Asf1b, Atf1, Atg3, Atp5f1c,
Atp5f1e, Atp5pb, Atp5pf, Atp5po, Atp6ap2, Atp6v1a, Banf1, Bex3, Birc5, Bnip3l, Bok, C1qbp, Ca9, Calm2, Carhsp1, Cbfb, Cbr1, Cbr2, Cbx3, Ccna2, Ccnb2, Ccne2, Cct5, Cdk1, Cdk4,
Cdkn1c, Cdt1, Cela1, Cep20, Cggbp1, Chchd10, Ciao2b, Cidea, Cks1b, Cks2, Clic4, Cnih4, Comt, Coq8a, Coq9, Cox14, Cox17, Cox4i1, Cox7a1, Cox7a2, Crip2, Cst3, Ctnnb1, Cyc1, Dag1,
Dazap2, Ddt, Dek, Depp1, Dnaja3, Dnajc9, Dpy30, Dtymk, Dut, Ebf2, Ech1, Eif3l, Eif4a2, Eif4b, Ephx2, Etfa, Fads1, Fam162a, Fbxw22, Ffar4, Fmc1, Fundc2, Fuom, Gbe1, Gins2,
Gm10709, Gm12191, Gm12359, Gm12508, Gm16374, Gm4076, Gm6756, Gm8203, Got2, Gpi1, Gpx1, Grik1, Grina, Gstk1, Gtf2a2, Gykl1, Gypc, H1f0, H1f10, H2ac23, H2ax, H2az1, H2az2, H3f3b, Hacd2,
Hdac1, Herpud1, Hmgb2, Hmgb3, Hmgn1, Hoxc8, Hpf1, Hspd1, Dap, Idh3g, Igfbp4, Impdh1, Insig1, Ivns1abp, Josd1, Kcna7, Kpna2, Kxd1, Lbr, Ldhb, LOC100503055, LOC100504949, Lonp1, Lrrc58, Lsm4,
Magt1, Manf, Map1lc3b, Mb, Mcfd2, Mcm2, Mcm3, Mcm4, Mcm5, Mcm6, Mcm7, Med30, Mki67, Morf4l1, Morf4l1-ps1, Mrpl13, Mrpl28, Mrpl39, Mrpl40, Mrps6, Mt2, Mtch1, Mthfd2, Myo1g, Naa50,
Nampt, Naxe, Ncapg2, Ncbp2as2, Ndrg1, Ndrg2, Ndufa10, Ndufb11, Ndufb4c, Ndufs5, Ndufs7, Ndufv2, Nme2, Nop10, Npm1, Nudt16l1, Oaz1-ps, Oplah, Orc6, Oxct1, Pabir2, Pabpc1, Paics, Paip2, Pam16,
Papss1, Parl, Pbk, Pcbp2, Pccb, Pck2, Pcna, Pcnp, Pcyt2, Pdk1, Pfkm, Pgk1, Pgp, Phgdh, Phpt1, Phyh, Plp2, Pnp, Pnp2, Pold2, Polr2c, Rbp4, Polr2f, Polr2m, Ppp1cc,
Ppp1r3b, Psmg1, Ptma, Ptp4a3, Pmp22, Racgap1, Rad21, Ranbp1, Raph1, Rbbp7, Rfc4, Rfc5, Rgs2, Rnf7, Rpa1, Rpa3, Rpl11, Rpl13, Rpl14, Rpl18a, Rpl22l1, Rpl24, Rpl3, Rpl32, Rpl35a,
Rpl36, Rpl36a, Rpl37a, Rpl37rt, Rpl8, Rplp1, Rps14, Rps15, Rps27rt, Rps3a1, Rps8, Rpsa, Rrm2, S100a1, S100a13, Saraf, Scpep1, Sdhb, Selenbp1, Selenoh, Siva1, Slbp, Slc25a11, Slc25a20, Slc25a4,
Slc25a5, Smc4, Smim11, Snhg8, Snrk, Snrpe, Snu13, Sod1, Ss18l2, Stmn1, Sub1, Sumo1, Syce2, Tceal9, Tcf19, Tcp1, Tfdp1, Tfr2, Tfrc, Tipin, Tk1, Tma7, Tmco1, Tmem106c, Tmem50b,
Tnip1, Trap1, Tuba1c, Txn2, Txndc12, Txnip, Ubald2, Ube2c, Ube2l3, Uhrf1, Uqcc6, Uqcrc1, Uqcrh, Usp1, Vdac2, Vdac3, Wdr6, Ybx1, Yif1b, Zic1

Study: GSE5041
